Organism: Homo sapiens
Source: Harmonizome dataset NIBR DRUG-seq U2OS MoA Box Gene Expression Profiles
Set type: drug perturbation
Association: gene-drug perturbation associations by differential expression of gene following drug perturbation
Measurement: gene expression by RNA-seq

Increased expression (27):
- KRTAP2-3 (keratin associated protein 2-3)
- S100A2 (S100 calcium binding protein A2)
- TIMP1 (TIMP metallopeptidase inhibitor 1)
- TMEM258 (transmembrane protein 258)
- CRYAB (crystallin alpha B)
- SERTAD1 (SERTA domain containing 1)
- PHLDA2 (pleckstrin homology like domain family A member 2)
- IER3 (immediate early response 3)
- DMKN (dermokine)
- HEPHL1 (hephaestin like 1)
- APOBEC3B (apolipoprotein B mRNA editing enzyme catalytic subunit 3B)
- NNMT (nicotinamide N-methyltransferase)
- LAGE3 (L antigen family member 3)
- KRT17 (keratin 17)
- NENF (neudesin neurotrophic factor)
- ARPC1B (actin related protein 2/3 complex subunit 1B)
- DDTL (D-dopachrome tautomerase like)
- OCIAD2 (OCIA domain containing 2)
- BLVRB (biliverdin reductase B)
- MICALL1 (MICAL like 1)
- CDPF1 (cysteine rich DPF motif domain containing 1)
- NECTIN4 (nectin cell adhesion molecule 4)
- S100A11 (S100 calcium binding protein A11)
- TMEM219 (transmembrane protein 219)
- MYL6 (myosin light chain 6)
- GDF15 (growth differentiation factor 15)
- CPLX2 (complexin 2)

Decreased expression (16):
- DHRS2 (dehydrogenase/reductase 2)
- PIF1 (PIF1 5'-to-3' DNA helicase)
- CDC20 (cell division cycle 20)
- HNRNPA2B1 (heterogeneous nuclear ribonucleoprotein A2/B1)
- HDGF (heparin binding growth factor)
- MCM6 (minichromosome maintenance complex component 6)
- SNX5 (sorting nexin 5)
- SPA17 (sperm autoantigenic protein 17)
- HNRNPDL (heterogeneous nuclear ribonucleoprotein D like)
- HSP90AA1 (heat shock protein 90 alpha family class A member 1)
- HNRNPD (heterogeneous nuclear ribonucleoprotein D)
- XPO1 (exportin 1)
- HNRNPH3 (heterogeneous nuclear ribonucleoprotein H3)
- SRSF2 (serine and arginine rich splicing factor 2)
- HSP90AB1 (heat shock protein 90 alpha family class B member 1)
- CCNB1 (cyclin B1)

Gene set: BF-10-IO69_0.01uM
Dose=0.01uM, Gemcitabine, DNA Damaging Agent;Ribonucleotide Reductase inhibitor targeting SLC29A1, SLC29A2, RRM1, RRM2, TYMS, SLC29A3 (Novartis, 60750)
Link: https://pubchem.ncbi.nlm.nih.gov/compound/60750
